CPC020 PC3 6H-BRD-A25088322-10.0
Homo sapiens, Enrichr library LINCS L1000 Chem Pert

Set type: genes differentially expressed after treatment with a drug or compound
Resource: https://clue.io/

Up-regulated or higher (69):
AAGAB, ABCA1, ADAMTS2, ADH5, ADRA1A, AKAP8L, ALDOB, AMT, AMZ2, ANKRD12, AP3S2, APEH, AREG, ARHGDIA, ARL4C, ATF7IP2, ATP6V1E1, AURKA, B3GALT1, BNC2, BSPRY, BTN3A3, CAPRIN1, CASKIN2, CCL25,
CCNF, CCR3, CD81, CDHR1, CEP97, CLN3, CPA2, CYP3A43, DAP, DAZAP2, DICER1, DOCK9, DPF2, ELAVL1, EP300, ERLIN1, FBL, FH, FMO2, FN1, G3BP1, GRN, HLTF, HOMER2, HSP90B1,
HSPH1, IGHM, INVS, ISOC1, ITGB3, MELK, NFIL3, NREP, PHGDH, PIP4K2C, POLD4, PTK2B, RITA1, RNF34, SMNDC1, SYNGR3, TMEM258, TNK2, ZNF586

Down-regulated or lower (33):
- AGPAT1 (1-acylglycerol-3-phosphate O-acyltransferase 1)
- API5 (apoptosis inhibitor 5)
- ARID5B (AT-rich interaction domain 5B)
- ATF1 (activating transcription factor 1)
- BAG3 (BAG cochaperone 3)
- CEP68 (centrosomal protein 68)
- CLU (clusterin)
- COX7A2 (cytochrome c oxidase subunit 7A2)
- CXCR5 (C-X-C motif chemokine receptor 5)
- DLEC1 (DLEC1 cilia and flagella associated protein)
- DTNA (dystrobrevin alpha)
- ENSA (endosulfine alpha)
- ETF1 (eukaryotic translation termination factor 1)
- EYA2 (EYA transcriptional coactivator and phosphatase 2)
- FOXG1 (forkhead box G1)
- HAVCR1 (hepatitis A virus cellular receptor 1)
- HBS1L (HBS1 like translational GTPase)
- HNRNPH3 (heterogeneous nuclear ribonucleoprotein H3)
- ID4 (inhibitor of DNA binding 4)
- IL6ST (interleukin 6 cytokine family signal transducer)
- ITCH (itchy E3 ubiquitin protein ligase)
- KCND3 (potassium voltage-gated channel subfamily D member 3)
- MIA2 (MIA SH3 domain ER export factor 2)
- MVB12B (multivesicular body subunit 12B)
- NCAPD3 (non-SMC condensin II complex subunit D3)
- NOS3 (nitric oxide synthase 3)
- PTPN21 (protein tyrosine phosphatase non-receptor type 21)
- RASGRF1 (Ras protein specific guanine nucleotide releasing factor 1)
- SPAG7 (sperm associated antigen 7)
- ZSCAN12 (zinc finger and SCAN domain containing 12)
- ZSCAN16 (zinc finger and SCAN domain containing 16)
- ZYX (zyxin)
- ZZEF1 (zinc finger ZZ-type and EF-hand domain containing 1)
